Organism: Homo sapiens
Source: Enrichr library RNAseq Automatic GEO Signatures Human
Set type: genes differentially expressed between conditions of a GEO RNA-seq study

Up-regulated or higher (250):
AC005189.6, AC079325.6, ACVR1C, ADD3, ADPRM, AGTRAP, AHNAK, AIMP1, ANKRD55, ARMH1, BACH1, BAZ2A, BNIP2, BST1, BTF3, C11orf21, C19orf38, C9orf78, CA5B, CA6, CACNA1C, CACNA1I, CALML4, CCDC69, CCL28,
CCNY, CD37, CD48, CDA, CDC25B, CDKN2D, CEBPB, CES1, CFP, CHST15, CKAP4, CLEC4D, CLMB, CLMN, CMTM8, CNST, COG3, CPPED1, CR1, CRBN, CRISPLD2, CRTC3, CTB-133G6.1, CTD-2207O23.3, CTSS,
CYFIP2, CYP1B1, DDX28, DHX35, DSC1, ECE1, ECRG4, EDA, EEF1A1, EEF1B2, EEF1D, EEF1G, EEF2, EIF2S3, EIF3E, EIF3L, EIF4B, EPB41, ERP29, ERVMER34-1, FAM133DP, FAM153A, FAM153B, FBXL5, FCN1,
FOXP1, GABBR1, GLT1D1, GPBAR1, GPSM3, HEBP2, HECTD1, HK3, IGHV2-5, IGHV3-72, IQSEC1, KBTBD4, KLF11, KLF12, LDHB, LDLRAP1, LEF1, LENG8, LILRA1, LILRA5, LILRB2, LRRC25, LST1, LYPD2, MAL,
MAP3K1, MAP3K7CL, MAPKAPK3, MCUB, MDM4, MDS2, MED23, MEGF9, METTL9, MGST1, MKRN1, MMP28, MPP7, MTMR11, MYO1G, NACA, NACC2, NBPF19, NBPF9, NCBP2AS2, NCF2, NDUFB9, NEFL, NEXMIF, NLRP12,
NOSIP, NR3C2, NRGN, NRROS, OAF, PCGF5, PCIF1, PI16, PLEKHB1, PLPPR2, PNISR, PRAM1, PRDX2, PRKCB, PRMT2IP, PTCRA, PTP4A2, PXN, RAB24, RAB3D, RACK1, RAP1GAP2, RASA3, RASGRP2, RASGRP4,
RBP7, RCC1, RIOK3, RIPOR2, RNF141, RNPC3, RP11-203M5.6, RP11-395A23.1, RP11-44F14.1, RPL10, RPL10A, RPL11, RPL14, RPL17, RPL18, RPL18A, RPL19, RPL22, RPL23A, RPL29, RPL30, RPL32, RPL34, RPL35A, RPL4,
RPL5, RPL6, RPL7, RPL7A, RPL8, RPL9, RPLP0, RPS12, RPS13, RPS14, RPS15A, RPS16, RPS18, RPS25, RPS27A, RPS3, RPS3A, RPS4X, RPS4Y1, RPS6, RPS7, RPS8, RRAS, RUSC2, S100A9,
SELL, SF1, SFXN1, SH3BP2, SLC5A2, SLCO3A1, SLITRK4, SMAGP, SMARCD3, ST6GALNAC1, STK38, STMN3, STXBP2, SULF2, SULT1A3, SULT1B1, SUSD4, SYDE2, SYTL1, TCF7, TCF7L2, TCP11L2, TESC, TKT, TLE5,
TMEM123, TMEM256-PLSCR3, TMEM91, TPM2, TRABD2A, TSPAN32, TSPO, UBQLN2, USHBP1, USP3, VCAN, VCL, VIPR1, VSIG1, WDR43, WNT7A, XPO4, ZBP1, ZBTB7A, ZCCHC7, ZNF136, ZNF169, ZNF207, ZNF467, ZNF815P

Down-regulated or lower (250):
A2M, ACKR3, ADCY3, ADGRG6, ADORA3, ADPRH, AKAP5, AKR1B1, ALCAM, ALDH2, AMPD3, ANKRD33B, APOBEC3G, APOBEC3H, APOC1, APOC4-APOC2, APOE, ARHGAP18, ARL5B, ASB2, ASTL, ATF3, AXL, BCL2A1, BTG2,
BTN2A2, C17orf107, C1orf54, C1QA, C1QB, C1QC, C3, CARMIL1, CCL3, CCL3L3, CCL4, CCL4L2, CCND2, CCR5, CCR8, CCRL2, CD58, CD74, CD81, CD83, CD84, CDKN2B, CH507-42P11.8, CHMP1B, CIITA,
CKS2, CLIC2, COXFA4L3, CREM, CRIM1, CRTAM, CSF2RA, CST3, CTSH, CTTNBP2NL, CXCL10, CXCL16, CXCL2, CXCL3, CXCL8, CXCL9, CXCR3, CXCR6, CYP2S1, DBNDD2, DUSP4, EBI3, EGLN3, EGR1, ELL2,
ENPP2, ENTPD1, EOLA1, EOLA2, EPSTI1, ERI1, FABP5, FAM53C, FCHO2, FILIP1L, FLT1, FMNL2, FN1, FPR3, FRMD4A, GBP5, GEM, GGTA1P, GK, GLUL, GNAI1, GNB4, GOLIM4, GPNMB, GPR183,
GPR34, GPX3, GSN, HAVCR2, HCAR2, HERPUD1, HLA-DMA, HLA-DMB, HLA-DOA, HLA-DPA1, HLA-DPB1, HLA-DPB2, HLA-DQA1, HLA-DQB1, HLA-DQB2, HLA-DRA, HLA-DRB1, HLTF, HPS5, ICOS, IER3, IFRD1, IL10, IL18, IL1B,
IL21R, JUNB, KCNJ5-AS1, KDM6B, KIAA1671, KLF4, KLHL6, KMO, KPNA2, KRT85, LAMP3, LAP3, LDLRAD4, LEKR1, LIMS1, LINC02694, LINC03040, LPAR5, LTC4S, MAP1LC3A, MAT2A, MFSD1, MGST2, MMP19, MRC1,
MRPS28, MS4A14, MS4A7, MSR1, MTHFD1L, MTX2, NABP1, NDFIP2, NDRG2, NFE2L2, NFKB1, NR4A1, NR4A2, NR4A3, NRBF2, OLR1, OSBPL3, P2RY6, PADI2, PALD1, PCBD1, PDCD1LG2, PDE4B, PHLDA1, PIK3R3,
PKIB, PLEKHG2, PLSCR1, PLTP, PON2, PTGER4, PTPN22, PTTG1, PVRIG, RAB7B, RBKS, RGCC, RGS1, RGS13, RGS2, RHOB, RTN2, RYR1, SAMSN1, SDSL, SEMA7A, SERPINB9, SERPINF1, SERPING1, SGK1,
SIK2, SKIL, SLAMF7, SLAMF8, SLC19A2, SLC1A3, SLC41A2, SLCO2B1, SLF1, SMCO4, SPAG4, SPATS2L, SPRY1, SPRY2, ST8SIA4, STARD13, STX6, SUOX, TAMALIN, TASL, TENM4, TEX30, TFRC, TGIF1, TIFAB,
TIGIT, TIPE2, TM6SF1, TMEM14C, TMEM35B, TMEM51, TMEM52B, TNFRSF1A, TNFRSF9, TNFSF9, TREM2, TRGV5, TRPS1, TUBA1B, TVP23A, UBD, UHRF1, VSIG4, WNT5A, WSB1, YWHAH, ZBED2, ZNF331, ZNF672, ZNRF1

Gene list: Sequencing Tumor-Infiltrating Renal Clear GSE121636 1
Study: GSE121636
